Organism: Mus musculus (genes given as human orthologs)
Source: Harmonizome dataset RummaGEO Drug Perturbation Signatures
Set type: drug perturbation
Association: gene-drug perturbation associations by differential expression of gene following drug perturbation
Measurement: gene expression by RNA-seq

Increased expression (860):
SRCIN1, ADAMTSL2, SEPTIN6, PMAIP1, MUC1, EFHD1, KIF12, ACSL5, NPHS1, TESC, PLXNB1, ANGPTL3, SERPINH1, KCNAB2, EPCAM, PDPN, ZNF385B, SFXN4, FARP1, IL17RE, RPIA, AXL, GDPD2, ZNF7, LMX1B,
TCF7L1, INSC, PCDH12, SHBG, WFDC2, RNF150, FAM81A, SFRP1, ARVCF, NINL, ALDOC, ARHGEF9, USP11, ITM2C, SEMA3G, DDC, PRKRA, MOGAT2, DKK3, PLA2G7, PLAGL1, COL5A2, STAB2, ITPR3, RCN1,
RDH13, FKBP9, CAPG, SHISA7, METRN, PTPN18, RAI2, HADHA, PODXL, VGLL4, CISH, CADM4, ASRGL1, DAAM2, VSTM5, MS4A2, RHBDF1, DHRS7, ANKRD24, EXOC3L2, BHLHE40, FABP1, IHH, METAP1D, SETD7,
EHD2, FAM3C, RCSD1, THEM6, TXNDC5, GPR146, MICAL2, P3H2, HIVEP3, MPZL2, MRC2, ESAM, SEPTIN10, AP1M2, ACSF2, LGALS3BP, FAM234B, MAN2B2, ENG, ARMCX2, CLIC3, FOXC2, EHD3, ACVRL1, C3orf18,
KIRREL1, FAM174B, EVA1C, PBXIP1, BMP1, ESYT1, ID1, AIDA, NUDT4, RDH16, TMEM218, TANC1, SEMA3B, MTHFSD, ALB, CFI, ACSS1, SOX4, NBL1, PRXL2B, TIE1, RGS5, RDH11, CTBP2, BCAT2,
SNTB1, TBXAS1, ABCB1, NHERF2, FLT3LG, CNTFR, GSTT1, TMEM98, NFE2L1, FBLN1, SLC7A9, ABHD6, PAQR5, VAMP2, AEBP1, NES, IMPA2, NBEAL2, THBD, ARSA, VIM, HOXD8, KYAT3, RTN4RL1, ELOVL6,
CTTNBP2, GATM, RHBDL3, GRHL2, ADGRA2, HACL1, SH2D4A, HEXA, TMC4, TPCN1, EIF2AK4, TOP3B, NR1I2, ZC4H2, SLC7A8, ACAA2, GRB14, GALM, HCAR1, CD34, DLG4, HKDC1, FBXL16, GAS1, ANO1,
DZIP1, SUN2, HIP1, PLAT, NRP1, LIMCH1, SH3BP1, GPX8, MARVELD1, SMTNL2, RXRG, DENND2D, SNX32, SYT9, NOX4, SLC39A5, CSRNP3, RTN4, ANO8, GGT6, FRK, UMPS, CABCOCO1, HOXB5, LIX1,
NPHS2, CDH13, RGS3, COL18A1, SLC44A3, ARMCX3, CYP4V2, FCMR, GPC1, IGFBP2, ANXA4, MAL2, USP13, XPNPEP1, SELENOW, TSPAN8, DENND2B, HEMK1, SCG5, CAVIN2, GAS6, IGFBP7, SHD, GABRQ, CD1D,
CDK18, SLC36A2, PCOLCE2, GPR162, SLC3A2, CDC42EP1, ST3GAL2, MYO1D, KCNK1, DAW1, PDE4B, CYTIP, CRB2, SCRG1, RGMB, GTF2IRD2, SFXN3, FBXO21, GJA5, SLC44A2, ZDHHC1, ME3, PSMA1, MAOA, PLPP1,
MYPOP, TGFB1I1, HOXC8, CDH3, MPP2, RIGI, SYNGR1, PATZ1, SLC1A5, LHFPL2, TMEM72, CCDC68, TMEM65, NFKB1, AK5, RTKN, PRICKLE1, RAP1GAP2, PHACTR1, PPP1R9B, IFFO1, PGAP3, IL18BP, PLEKHH3, CDKL1,
SPC25, PRR5L, APOE, CDC42EP2, MAP2K1, PERM1, PROS1, SULF1, REN, AMBP, KRABD3, SLC22A3, FAM110A, SPNS2, COX6B2, TFPI, PLBD1, CPN1, CLDN7, SMAD7, TNFSF12, DES, SPP1, BAAT, PLXNA1,
OAT, PDXK, ROBO3, PID1, L3HYPDH, DUSP6, XCR1, PEA15, MAOB, SGPP2, SDCCAG8, RAB3B, FMNL3, CYTH3, CSRP1, KLF6, ZBTB47, MGAT4A, ADAMTS16, RAB12, NIPAL2, FAM222A, EPHB3, STX1A, TUBA1A,
MYRF, SPAG4, TMEM150C, RRH, CPNE2, GGA3, TRIQK, PHYHIPL, PRKG2, EFNB1, AQP6, EVL, PDK1, EPB41L4A, CDH5, TDRKH, B2M, NOTCH1, RFX4, ADCY6, STARD8, SYNGAP1, KCNIP2, B3GLCT, DSE,
TTC3, HOXB6, SDC1, PGBD1, TKT, GRIP2, STRA6, SALL2, SLC13A1, PACS1, CSRNP1, MYADM, SETD4, MXRA8, JAG1, ARHGEF17, PTPRC, MGST3, BEX4, ACSL1, CELSR2, TSPAN9, PRSS12, HOXB9, RNF43,
CMTM7, ACAP3, CPNE4, KCNC2, LCTL, FAM20C, CTSB, LHFPL1, SOCS2, DPYS, HOXB8, MGST1, MFSD12, PPP1R18, ITGA1, ACOT7, PARP12, NCALD, MARCHF10, SLC22A8, FGF10, C1orf116, TMEM43, NRIP2, SLC17A2,
IGSF9, GRK3, SH3BGRL, EPB41L3, KCTD1, CAVIN1, SMAD9, DIO1, PDE2A, LYPLAL1, EMP2, ARFRP1, CEP70, APBB1, CRIP2, HADHB, PNPLA7, AOC3, SH3BP4, FDFT1, ITGA3, TLE2, FAM53B, CDK1, PHGDH,
TM6SF2, ST3GAL6, SEPTIN11, ALKBH6, CKAP4, ABCC4, COTL1, ANKH, FAM25A, ZCCHC24, CLIC6, SYNPO, SLC40A1, PKLR, WNK4, DPP7, PFKL, SYTL3, HES1, PITRM1, HAO2, KHSRP, GPR12, SIPA1L2, ADSS1,
PLS3, FAM117A, GIMAP4, PMP22, DYSF, SYT17, SLC5A11, NFE2L2, GSTO1, CHST1, TM4SF1, SLC22A23, CBR1, XPNPEP2, ITM2B, CTSO, XDH, BCAM, TLCD5, MYH1, SLC4A3, MIDN, RAPGEF4, ITGB5, PYGL,
KIFAP3, COL15A1, GPRASP3, NIBAN2, LMOD1, MDFIC, TXNDC16, CNNM1, SLC6A8, CD9, ST6GAL1, CCDC136, SLC25A4, SLC16A10, HSBP1L1, SPARCL1, PIGP, SLC12A3, AGT, DRC2, BHMT, ANGPTL2, CITED1, DDN, GJB6,
ANP32A, PRDX4, SV2A, PTPRO, TGM2, USP36, B3GALNT1, TWSG1, NEURL1B, NOL3, CREG1, COMP, PLA2G12A, SSTR3, FZD3, ERBB2, ZNF395, SFXN2, OLFML1, GPAT3, STIM1, VOPP1, CLN3, PJVK, NAAA,
ENDOD1, SPTLC3, HIRIP3, GFI1, PLIN3, IFI27L2, OGDHL, SRGAP1, SMTN, DAP, SPC24, TPPP, SORBS2, CAMK1G, SNX8, FBLN7, SPARC, CCDC88C, C1orf21, NKAIN1, TBX3, MMRN2, MPST, FADS1, DOCK6,
PECAM1, GALR2, CNN2, TRH, PGRMC1, TMPRSS6, ABLIM3, EPHB4, PYGB, RASA3, DNASE1L1, ACSM1, HOXD10, MANSC1, IRF8, CPT1B, ZBTB7C, MMD, EIF4E3, MYCBPAP, CACNA1G, PHETA2, SHF, FOXI1, P3H4,
RCN2, EPHX1, CEBPA, ST14, SCARB1, PDZD7, CDIN1, ROBO2, DNAJC27, SLC31A2, SYP, CHST15, RASSF6, CDH6, KLHDC8B, ELOVL2, WIPF1, PRLR, MBL2, LRRC75A, TRMT9B, DPP4, PCOLCE, CASP3, SMIM36,
ADM2, CORO2B, MCL1, SYTL1, BCL11B, ACACB, PAPSS2, HSD3B7, VAV3, LARGE2, HOXA4, STXBP1, RTP4, SHISA4, FAM161A, EPAS1, GATA3, CKB, ID3, PLEKHA1, PDE4A, TCEAL8, AGMO, SLC27A1, SEMA4G,
MXD1, ATP8B2, HSPA12A, GPR160, TRIM46, UBA7, APMAP, AKAP7, GSG1L, SLC34A3, LBH, SLC9A1, SEPTIN1, NREP, GCAT, TACC1, CD200, CERS4, TLE4, PGAP2, APLP2, PPP1R1A, STEAP2, RECQL4, PRAP1,
PRSS23, SEMA4A, SH3KBP1, ABCC5, MAPKAPK3, TBC1D8, SLC7A7, CCDC39, EFEMP1, KYNU, TSPOAP1, RNASET2, GOLM1, DRC10, CELF2, MXRA7, KLHDC9, GPRC5B, A4GALT, TGFB2, AUNIP, INPP5A, LY75, APOC1, COLQ,
CFAP69, GNB5, ATP13A4, GCGR, RRM1, TMSB4X, GGH, CNN3, ELK3, KANK3, MYOM2, TUBE1, ELF4, RIN3, PRKAR1B, GC, CBX6, SCN5A, ATOH8, MAB21L4, DIPK1B, TBC1D2B, ITPR2, SFRP2, STC2,
ARL6IP5, IL10RB, PRKAG2, AK1, FLNA, LPCAT1, SERPING1, RGS2, SIRPA, PKM, SEPTIN9, TCEAL9, PNMA8B, KAZN, SALL1, PTPRS, SPEG, ASAP1, RASGEF1C, CASZ1, NAALADL1, ZNF629, MIOX, LAMC1, CTSC,
TBKBP1, PFKM, KIF3C, TSPAN2, CNKSR1, MORN4, ID4, PLCD4, LGALS9, NPL, AFM, HPGD, ABCC3, MCAM, GYPC, MGLL, TMEM35A, IDH1, FBXO44, SLC7A2, CERK, TIMP2, ABLIM2, MYO10, GDPD5,
ABCC1, CELA1, TEKT5, SLIT2, PLPP5, PRODH2, SULF2, ARL4C, TCEA2, SLC35F1, ORMDL3, B3GNT7, WT1, SSUH2, ATP1B2, MYOF, TSPYL4, TENM4, SLC2A4, NECTIN1, SRPK2, DIAPH1, NYNRIN, KANK2, HGFAC,
C8orf88, SMS, MAGED2, SYT3, TMEM38A, PROM1, STOM, PARVA, NT5C3B, INTS6L, FAM13A, TSPAN6, CAND2, FANCC, CDH16, SLC39A13, IRF9, EPB41L1, GRIK5, NAP1L5, ST3GAL1, PDK4, FLVCR1, FOXQ1, CDC42EP4,
GYS1, BAMBI, RADX, HSPB8, LXN, TTC22, KIFC2, MPZL1, EFNB2, TRIM68, FABP7, PLAAT3, ETNK1, SLC14A1, SHMT1, PITPNM3, RAB8B, ART4, ALPL, FMO1, IGFALS, CNP, CDKN1C, HJURP, HSD17B14,
SERPINA6, SNX33, PCP4L1, MAP3K20, CADPS2, MDK, HFE, SNCG, UBE2C, ANXA6, IL6R, CD300A, SERPINI1, NPR1, MAP3K12, C2orf80, CA14, ATP1A3, RIPOR1, PADI2, TSPAN7, SLC25A23, ZNF467, ZNF503, PTK7,
UROC1, ANGPTL8, ITGB4, ARHGAP4, CD81, DNM1, GIMAP8, PLEKHH2, APELA, RASL10B

Decreased expression (1300):
IGF2BP1, XYLB, SURF4, FTH1, ACTL6A, TMBIM6, NRBF2, SLC18B1, KCMF1, CERS6, DNAJB11, ETNPPL, ASPG, SYT14, PDIA3, METAP1, MUC5B, NEURL1, TRPV4, EID2, C4orf17, CLPX, PALS2, ADTRP, CPPED1,
SRA1, MYCN, UFM1, ETFA, RAB11FIP3, PABPC1L2B, PEPD, TRIB2, TACC2, CCSER2, MASP2, AZGP1, BEST1, RNF5, ITIH1, GRHPR, DNAJC2, RDH10, FAH, P4HB, RNF11, PSMB7, CTNNA2, ADIPOR1, SMPDL3A,
ZNF697, TSTD2, SLC22A6, MIA2, PAPSS1, CACUL1, STAM2, PSMD2, TLE3, TPD52, ATG13, GMPPB, CNDP2, TCAIM, ITPRIPL1, BHMT2, SYNGR2, SUSD3, CYB561, SLC16A9, RNF187, SNX5, C1QTNF3, NUSAP1, CALML4,
MKRN2OS, ADH7, MARCHF2, MEP1A, HPRT1, ARHGEF5, RNASEH2B, GLB1, CBLC, PISD, SELENOS, HEMK2, EXTL1, PRCP, ECH1, FOXRED2, METTL26, AP3S1, SLC25A48, VTI1A, ANPEP, ME1, CAPN8, ODC1, C1orf210,
ENPP6, CPAP, NANS, CSGALNACT1, TSLIG3A, RPF1, DNAJA1, FBXO22, NT5C3A, DERL1, SLC39A14, LGALS8, MCM10, EIF4E, DNAJB12, CORO1C, IGF2R, AIFM3, DPP3, SRP19, AQP11, GUSB, CHUK, SMPD2, CTSH,
RALGPS2, PRKCZ, SLC25A51, PDE6A, PPP1R21, ECHDC2, HARBI1, MOCS2, CORO6, VILL, ANAPC16, KMO, SDHAF1, PGAP6, SH3GLB1, SDC2, DCAF10, GHDC, SHROOM1, HNF1B, TMEM62, GNPAT, R3HDM1, TGFBRAP1, CPE,
CLCN5, ADRB2, TGM7, RPN2, KLHL2, PNPO, CBX4, PROB1, PLXDC2, SLC33A2, MYL6B, LTAP1, FBXL2, C22orf39, TTR, ABHD3, ANKIB1, AGPS, LACTB2, OLFM4, VPS8, ZNF280B, TRIM25, UQCC5, PSMC2,
MFAP3L, SEC24C, ABRACL, FBXO10, LDHD, ARHGAP1, GPR155, DNAJB6, DLEU7, TRIM37, DHRS1, RHOC, TIAM2, FECH, ERO1B, PMPCB, HSF2BP, HTATIP2, APEH, TMEM144, STRAP, NFS1, PDSS1, DCUN1D4, KHDRBS3,
ACAD9, GCNT1, DNPH1, USP39, ATG4A, HRG, TM4SF4, FBXW11, AGTRAP, CA4, C5orf15, BCL10, IGSF5, ZCCHC9, BRAF, MARCHF8, HENMT1, CLDN18, HAPLN1, TRPC1, RAD23A, CFAP68, RLF, BLTP3B, DUS1L,
UBR2, TTPA, GOLM2, SLC7A13, TMEM120A, STX16, GALNT1, RAB38, ILRUN, SHTN1, MACROH2A2, OSTM1, NUCB2, RABGGTA, SLC44A4, RAB23, OXSM, TMEM25, IREB2, KIF1C, ECSIT, WHAMM, GSS, TMX1, TOMM70,
GK5, DERL2, SUCO, FUCA1, ARFGAP3, GPC4, RAB1B, MXI1, SLC20A2, APOH, UNKL, AASS, ENPP3, PCYOX1L, CCDC152, CBS, TTI1, MCFD2, LARP1B, ST8SIA1, SLC17A3, CASTOR1, SLCO3A1, MAS1, MOGAT1,
WIPI2, SEL1L, RBBP4, ATP13A3, CDK6, TM7SF3, XKR6, TBX10, RNF103, PLLP, SASH1, TMEM183A, MED21, TMEM176A, WIPI1, SPATS2L, UGP2, PCCA, HVCN1, TMEM237, HSP90AB1, CRADD, MYO15B, TWF1, ALDH8A1,
GCDH, PSMD6, SHISA5, SMAD2, ZWINT, TRIM7, TRABD2B, NR1H4, CDC42SE1, GCLM, SSR1, PTTG1IP, ARPC5L, MED14, ADAMTS15, INTS2, PSMD1, HPN, MAST3, PSME4, ACADL, SLC13A5, SNX6, SLC12A7, RAD54L2,
MARK3, SFT2D1, PIGR, PREX1, CTR9, UHMK1, HSD17B2, NMT1, TIPARP, TLCD4, B3GALNT2, CYB5R3, KLHL5, DEPDC1B, SNX27, NHERF4, THOC7, DARS2, RALGPS1, CCZ1, MARCHF6, CCT8, PSAP, FURIN, ACBD5,
UBXN4, USP10, PBRM1, CCT6B, CIAPIN1, SETMAR, MISO1, SAMD8, SIRT7, ETFDH, PC, GATAD1, FBXO36, HIBCH, AGPAT3, TSPAN5, SUGCT, C1GALT1C1, ZNRF2, DYRK2, AHCY, PDHX, MTCH2, SERINC1, GLB1L2,
SH3D19, PGPEP1, GGT1, YIPF5, CCT6A, FUCA2, MRPS10, CERS5, ADM, PPP1R16A, MACROD2, MCM6, GHRL, TCF24, ATPSCKMT, ARHGAP17, MED28, PSMD12, CYB561D2, LPCAT3, CHST11, SSR3, BCL6, CFAP44, FADS3,
TTBK2, EPHX2, ARSB, GLYCTK, AMACR, GTF3C6, LACC1, TMEM87B, LETM1, NCS1, SLCO1B3, CYB5A, SOD3, WSB2, VPS50, PNP, MFSD11, INPP5B, PTPN1, GOLT1B, ABCB7, HACD2, IFRD2, LPL, MAPK1IP1L,
PHC1, TMEM161B, DUSP4, M6PR, IDO2, GSPT1, HOGA1, PYROXD2, GSR, MYOM3, TREH, DHFR, OXR1, NUDT9, EARS2, SYNPR, RNF180, ARHGEF19, CTBS, NME7, PRXL2A, HMGCL, FBXO8, ECI2, ANKRD44,
CBR4, TSGA10, ALDH9A1, RFFL, PAQR7, CD36, FBXO40, CNTNAP5, GAS2, MAST2, HECA, UGT3A1, FARS2, TSPAN3, HSD17B11, PECR, BOLL, GAB1, AVEN, VWA8, MAN1A1, MVB12B, SLC30A5, TANGO2, TEC,
JAGN1, NEK7, SPTLC2, DAO, ACSS2, RPAP3, SNRNP200, GALNT18, ASTN1, PANK3, ERGIC2, TNFRSF11A, HSD11B1, IDE, SLC35H1, NXPH4, UFSP2, NLRC4, SORD, RNF169, CLCN4, AKIRIN2, KAT2B, SDR39U1, SLC26A1,
ATOSA, MFN1, TM4SF20, MAPKAP1, ERICH4, LRRC28, GPT, KHDRBS2, CA9, TMEM178A, TRPS1, WWP1, SLC5A8, CNOT11, RNF10, DYNC1LI1, ARL5A, PHLDA2, ACE, MISP3, NT5E, IL13RA1, KLHDC10, FAR1, CRYAA,
MRPL44, RUFY3, UBIAD1, FAM131C, MCCC1, MSANTD3, XRN2, LRRK2, CHPT1, MTURN, PARP11, SELENOO, ARHGAP15, GALC, TMEM254, LACTB, PINK1, INMT, ACAT1, SLC25A21, PON2, PRKD3, ETV6, MAP3K7CL, C1D,
RAB2A, CIDEB, DERA, TP53BP2, ZDHHC2, MTMR2, UBAC2, ANAPC7, TMPRSS9, TRIP4, CMTM4, FZD5, MTFR1, TMBIM4, YEATS2, VANGL1, MCAT, CTPS1, AOAH, SPSB2, CSAD, ANXA13, CFB, FAM120A, SPAG9,
ATRNL1, E2F3, TOMM20, KCNK5, COX15, FGFR4, MMADHC, CCDC91, BABAM1, CD47, RPS27A, GSDME, TBC1D22B, PSMB5, ARSG, MKRN1, ERP44, SLC33A1, CHMP6, NAXD, ITIH2, PERP, CHD3, FARSB, FRRS1,
LARP4B, CCL28, PHYH, CYP4B1, ABCD3, TMEM125, EDDM3B, CNDP1, SMIM44, ATG5, RAD23B, CLCN7, SCRN2, KIF21A, RGL1, ABHD2, NIPSNAP1, HUNK, CFAP20, MAIP1, POR, ATP11A, PEX7, PALS1, USP14,
NLRP6, ERGIC1, RIOK3, MRPL16, SERP1, RBM11, SMARCA2, SLC35B1, MLLT11, SHOC1, TLCD2, GRSF1, HYAL2, PPT2, SUMF1, MARCHF5, ENTR1, TRAM1, SNX1, KYAT1, DEGS1, UGDH, SHMT2, ACO1, DGKD,
GRPEL2, HBEGF, PEX5L, MICU2, COL19A1, SLC52A3, LYPLA1, FKBP5, HIRA, C1RL, TMEM229A, SPATA6, GALNT14, CASTOR2, FBF1, PANK1, DEGS2, WBP1L, SGTB, MPPED2, SORCS1, MAP2K5, COASY, XPR1, RAB29,
CASP8, PPM1M, FRMD4B, PSMD11, CLPTM1, HERC3, MLEC, KCNG1, ENTPD5, PCBP3, LCMT2, PROC, IRF5, NPM3, ZNF830, PAK1, CDKL2, EVC, TIMM9, TC2N, DGKG, LYSMD4, ADH1C, SRD5A2, CAPZA1,
DEDD, USO1, SEPHS2, SRR, ADRM1, KLC4, NUDT8, ANKRD33B, HAAO, POLE4, CHDH, STT3B, PIGK, WDR55, MLYCD, FTCD, ST7L, FANCD2OS, AFAP1L1, ARL6IP1, NSFL1C, CSNK1G3, PSMC4, RAB5IF, TTYH2,
CDCP1, LRP11, SLC46A3, HSPD1, SEPHS1, PDZRN3, STRADB, ACSM3, EXOC6, GALNS, TCP1, IRGQ, TMIGD1, DGLUCY, LMBRD2, CADM1, CYP7B1, PRKDC, SLC29A3, GFM2, MVD, TRAM2, ARHGAP10, ARMC1, NIT1,
NEUROG2, VCP, THOC3, TP53INP1, KIF20B, CLDN2, ITFG1, MGAT2, MAP3K4, TRAPPC9, DEF8, OPA3, ARMC12, PPP1R16B, GPR137B, GORASP2, DDAH1, CRBN, REEP5, LAMA1, CCKAR, TEX2, NIT2, RANGAP1, MIA3,
FBXO7, DCAF13, GSAP, VDAC1, FCAMR, SLC6A9, RMDN3, SNX7, IL34, LAP3, HGD, SIAH2, PAFAH2, SRPK1, C19orf12, MEP1B, PEX11A, CEP44, H3C13, TMEM267, TSKU, JOSD1, RAB3IP, PI4KA, NDFIP1,
PM20D1, TSLIG1, RXRA, ARL1, FRAS1, MYH7B, VWA1, MRPL20, GPD2, BSDC1, SLC27A2, GORASP1, KLHL24, CUTC, RARS2, GALNT3, CPOX, STARD7, UAP1, SEC11A, SLC22A2, B3GALT5, NOP9, RASSF2, NTN1,
PLEKHA8, GDI2, YBX1, CIB1, ABHD14B, RNF181, IDI1, SRP72, SNN, MTMR11, SCP2, SLTM, PTPRA, CIAO1, AARS1, PCTP, MTFR1L, MTMR12, PGAM5, ENTPD7, MTMR10, OSBPL10, NPLOC4, PSMD14, TXNDC11,
SNX31, HECTD1, TTC39C, RFESD, FUT8, RPL3, STYK1, SLC1A1, HABP4, ADHFE1, FAM217A, ACADS, RAB32, CDC45, PTMA, CXADR, MCUR1, HDLBP, ASPDH, TM9SF1, KIAA1671, ADGRE5, B4GALNT4, ARF1, CYSTM1,
HEXB, ERI2, CCT3, STARD3NL, ZNF518B, IFT122, RAMP3, ABCC2, CD55, DNAJC22, PATJ, IAH1, MLXIPL, C11orf52, TMEM106B, SMAP1, KCNJ15, SEC24A, GCK, HSD17B12, C2orf69, SFXN1, CFAP20DC, PNPLA8, LRP12,
RUNDC3A, DEFB116, GFER, HOOK2, NCBP1, SLC35B4, GCNT2, BCAT1, FAM163A, ABHD5, SLC16A2, KPNA4, SECISBP2L, ALDH5A1, EML5, KCNJ8, ANKRD65, MYORG, TPMT, GMPR, CERS2, BKGD, SLC37A4, CLDN10, SPATS2,
XPOT, RDH5, SCAP, DNAJC13, EIF4G3, C18orf32, ZBTB20, TMEM167A, TRNT1, TMEM150A, SEC61A1, TPK1, SRRM1, SUGP1, CYCS, MAD2L2, BBS7, ZNF706, PGM1, PDK3, CUX1, PAIP1, PROK1, E2F5, GLRX,
MB21D2, PTH1R, UNC119B, BRAP, SLC9D1, HSPA5, RNFT1, WNK2, EDEM1, SLC12A6, MRPS18B, PKNOX1, ASB11, STBD1, MPC1, KSR2, ACOX3, MOCOS, USP20, SLC18A1, HELB, TMED10, GRTP1, RETREG3, TMEM86A,
RMND5B, COL6A6, SCRN3, SLC12A2, ZKSCAN1, NACC1, PSMC1, HNF4A, ALK, HSP90AA1, TTLL4, TDRP, RPRD1B, ADGRA3, LRRC58, SLC35D2, CIAO2A, ENPP2, TUBB4B, USH1C, PXMP4, PIERCE2, FDX1, ACAD10, OVOL1,
SYPL1, SLC17A5, PEDS1, MIEN1, TMEM192, JKAMP, ERC2, C13orf42, PTGR3, PPP3CC, CNOT9, CCDC122, LAMA3, DHX29, INPP5F, MALT1, CPQ, PIPOX, SMLR1, RTP3, OSBPL9, FBXO9, RHBDD2, TUFT1, MPPED1,
OMD, FTO, MED8, CCSER1, DNAJC25, SLC17A4, BPNT1, SELENOP, DUSP22, SLC30A2, OTOP3, PEX3, MEMO1, SLC17A1, VIL1, FMNL1, UGCG, UPB1, SEC24D, RNF145, ANKS1B, CLCN3, SH3BP2, ARF4, IL22RA1,
TXNL1, IRS4, RWDD2B, COQ3, RPF2, IL5RA, WDFY1, GUCD1, SLC52A2, APCS, GLT1D1, SMIM10L2A, ASXL3, CYP2E1, TMEM41A, TMEM174, UPP2, DNAH9, MAPDA, IL18, NCKAP1, OSBPL6, LRPAP1, ACOX1, ANKRD29,
PMPCA, GKAP1, PNO1, TULP3, HPS3, MAP1LC3A, PYROXD1, KIAA1191, BDH1, MTREX, ATG3, GGCT, FHL1, CRYBG1, CROT, CMAS, MTIF3, MTOR, SMCP, EIF5, CRTAP, ARPC2, RPN1, UGT8, SQSTM1,
TSPAN13, SERINC3, BLMH, LY6E, LZTR1, TMEM87A, ACY3, CBX8, GNAI1, APOBEC2, HSPB6, RAD51C, CDC37L1, PAWR, SEC23B, REPS2, PPM1J, SBK1, NFYA, PLPP2, B4GALT1, CHAC2, UFD1, GNA14, CRYZ,
KLHL27, IMPA1, MINDY2, PPCS, TMC6, SLC6A15, LBR, EIF4G2, TBC1D13, REXO5, MOB4, IGF1R, NHP2, RAD51D, SERPINF2, IVD, MSRB1, LPGAT1, ANGPTL7, HERC4, SIPA1L1, GLIS1, KLHL8, RECQL, MRS2,
TMEM26, TMED4, SGPP1, H6PD, AMMECR1, RAB5A, KEAP1, PPP2R1B, LDHA, CHD9, ARHGAP42, AFMID, B4GALT5, PEX11G, UGGT1, SH3BP5, TTC7B, ATG12, PARP10, CDC50A, PACC1, NADK, SLC41A2, TTC36, HYKK,
SP5, PSMD10, PSMD13, POPDC3, TM2D2, PFDN2, TKFC, SENP5, SSX2IP, DCAF12, CMTM6, SLC35A3, TMPPE, TIMM17A, NXPE3, SH3GL2, PLAA, PDXDC1, NUDT12, NDEL1, RTN4IP1, ABTB2, RPL3L, MINDY3, CERT1,
RAF1, MAPK13, PCDH1, BPHL, TBCD, TRIM63, PNKD, NWD2, DDX52, CUL2, ACOT12, ZNF444, SNTG2, HMGCS1, LRRC3, HUS1, BCO2, COQ9, NUBP1, IL6ST, NRXN2, ABCG2, LCLAT1, CCDC6, GPHN,
RAD21, RAP1B, HNRNPAB, CHST7, WDR81, GMNC, USP8, ARPP19, ACOT9, CTXN3, USP4, FRZB, PSMD7, RPP40, YWHAZ, DEPDC7, SLC35D1, SIL1, MPG, SETD3, SLC39A11, DHDDS, NALF2, MPLKIP, NLRX1,
C7orf57, DECR1, FMO5, ETV1, ADH5, EPOP, PDLIM2, DCST1, HMBS, MAP2K6, ARHGEF39, PSMC6, CCDC71L, YAF2, DNAJC1, GFM1, OSBPL3, SLC1A4, SRD5A1, MINDY1, CLIP4, PGM3, SPTLC1, ST3GAL3, GLG1,
RER1, ASB13, SAP30, IRF6, ANKRD13C, UBXN8, DNAJA4, NUDT19, ETNK2, IRAK1, STX3, SYN3, PSEN1, FAM8A1, GBF1, WDTC1, LRRC19, POMT1, CLPTM1L, C1GALT1, SNAP29, SUCNR1, CORO2A, CHMP1A, NT5DC2

Gene list: GSE172020_0_v_3_testosterone_mouse
wt testosterone strain c57bl/6j kidney wild type vs lmon testosterone strain c57bl/6j kidney arlmon/ (RummaGEO, )
Study: GSE172020
Link: https://rummageo.com/term-search?q=GSE172020
